Organism: Homo sapiens
Source: Harmonizome dataset Carcinogenome Chemical Perturbation Carcinogenicity Signatures
Set type: small molecule perturbation
Association: gene-small molecule perturbation associations by differential expression of gene following small molecule perturbation
Measurement: gene expression by L1000 assay

Increased expression (55):
- CNRIP1 (cannabinoid receptor interacting protein 1)
- PLCB3 (phospholipase C beta 3)
- MAP7 (microtubule associated protein 7)
- AGR2 (anterior gradient 2, protein disulphide isomerase family member)
- C2CD2 (C2 calcium dependent domain containing 2)
- UBQLN2 (ubiquilin 2)
- IL1B (interleukin 1 beta)
- DHDDS (dehydrodolichyl diphosphate synthase subunit)
- IDE (insulin degrading enzyme)
- CASP10 (caspase 10)
- DHRS9 (dehydrogenase/reductase 9)
- VRTN (vertebrae development associated)
- COMP (cartilage oligomeric matrix protein)
- NELL2 (neural EGFL like 2)
- TULP4 (TUB like protein 4)
- VWF (von Willebrand factor)
- AGO1 (argonaute RISC component 1)
- MAP3K5 (mitogen-activated protein kinase kinase kinase 5)
- GJA4 (gap junction protein alpha 4)
- GSTK1 (glutathione S-transferase kappa 1)
- NPIPB6 (nuclear pore complex interacting protein family member B6)
- ACAD10 (acyl-CoA dehydrogenase family member 10)
- TM4SF20 (transmembrane 4 L six family member 20)
- TTC12 (tetratricopeptide repeat domain 12)
- TH (tyrosine hydroxylase)
- RTN3 (reticulon 3)
- MNS1 (meiosis specific nuclear structural 1)
- TUBA3C (tubulin alpha 3c)
- ARL4A (ARF like GTPase 4A)
- SPA17 (sperm autoantigenic protein 17)
- TASL (TLR adaptor interacting with endolysosomal SLC15A4)
- SYNM (synemin)
- MXD1 (MAX dimerization protein 1)
- LILRB5 (leukocyte immunoglobulin like receptor B5)
- KATNA1 (katanin catalytic subunit A1)
- IL22 (interleukin 22)
- IL18 (interleukin 18)
- CRYBG3 (crystallin beta-gamma domain containing 3)
- ODF2 (outer dense fiber of sperm tails 2)
- NLGN4X (neuroligin 4 X-linked)
- BICRAL (BICRA like chromatin remodeling complex associated protein)
- ZNF35 (zinc finger protein 35)
- CTSZ (cathepsin Z)
- CDCP1 (CUB domain containing protein 1)
- MCAM (melanoma cell adhesion molecule)
- CRLF3 (cytokine receptor like factor 3)
- ASIC1 (acid sensing ion channel subunit 1)
- HEBP2 (heme binding protein 2)
- KBTBD4 (kelch repeat and BTB domain containing 4)
- BSCL2 (BSCL2 lipid droplet biogenesis associated, seipin)
- CD1D (CD1d molecule)
- COL17A1 (collagen type XVII alpha 1 chain)
- PLEKHA8 (pleckstrin homology domain containing A8)
- LRRN3 (leucine rich repeat neuronal 3)
- CCR2 (C-C motif chemokine receptor 2)

Decreased expression (43):
DNAJA3, GDF15, TIMP1, NPDC1, COG2, HMG20B, CCNB1, NUP85, MSMO1, NT5DC2, PAM16, HMOX2, MRPS7, TMEM165, CHMP7, GABARAPL2, GREB1L, CAB39, FAM193B, PCID2, FSTL1, TASOR2, ATP6V0C, HAGH, TIMP3,
APBA3, GSTT2B, HLA-A, HAX1, CYB5A, FCMR, GABARAP, VMP1, ABI2, NPIPB5, GPX4, HEXB, ADAMTS5, LCAT, TMSB15C, CD81, KCTD3, CYP27A1

Gene set: CRCGN015_MCF10A.WT.HP_24H:F04
BRD-K63993117 102.48 um perturbation at 24 h in MCF10A.WT.HP (Carcinogenome)
